# ctcf 18614575 oocyte lof mouse gpl1261 gse11664

Organism: Mus musculus
Source: Enrichr library TF-LOF Expression from GEO
Set type: genes differentially expressed after knockdown, knockout, mutation or overexpression of the named gene
Resource: http://www.ncbi.nlm.nih.gov/geo/

Up-regulated or higher (25):
- Dtd1 (D-tyrosyl-tRNA deacylase 1)
- Efhd1 (EF hand domain containing 1)
- Flot1 (flotillin 1)
- Gldc (glycine decarboxylase)
- Itgae (integrin alpha E, epithelial-associated)
- Lgr6 (leucine-rich repeat-containing G protein-coupled receptor 6)
- LOC664787 (Sp110 nuclear body protein pseudogene)
- Mrpl16 (mitochondrial ribosomal protein L16)
- Mrps16 (mitochondrial ribosomal protein S16)
- Nabp2 (nucleic acid binding protein 2)
- Ngef (neuronal guanine nucleotide exchange factor)
- Phyh (phytanoyl-CoA hydroxylase)
- Ptges3l (prostaglandin E synthase 3 like)
- Pygl (liver glycogen phosphorylase)
- Scaf11 (SR-related CTD-associated factor 11)
- Sp5 (trans-acting transcription factor 5)
- Tafa2 (TAFA chemokine like family member 2)
- Tlr1 (toll-like receptor 1)
- Trim32 (tripartite motif-containing 32)
- Ttc34 (tetratricopeptide repeat domain 34)
- Ube2e3 (ubiquitin-conjugating enzyme E2E 3)
- Uimc1 (ubiquitin interaction motif containing 1)
- Wrnip1 (Werner helicase interacting protein 1)
- Zfp41 (zinc finger protein 41)
- Zkscan1 (zinc finger with KRAB and SCAN domains 1)

Down-regulated or lower (72):
Lrrc59, Cacnb2, Hmgn5, Cenpk, C1qbp, Kdm1a, Mus81, Nop10, Zfyve9, Twf2, LOC434348, Pim1, Tlcd5, Osmr, Ppa2, Akr1b8, Tex15, Ripor1, Meg3, Rgn, Bysl, Dock5, Prr32, Rabggta, Nsmce4a,
Aamdc, Bola3, Plek, Apba2, Pigc, H2aj, Hnrnpa3, Tpm1, Has3, Plxna2, Mrps2, Oxct1, Hsd3b7, Rnpepl1, Chmp1b2, Dcaf13, B3GNT1, Syt7, Mrpl23, Kalrn, Zfp61, Atp6v0d1, Zbtb39, Ablim3, Miso1,
Alk, Trpm6, Rpl36a, Arl2, Ctcf, Myo1e, Sat1, Rnf145, Cilk1, Fmc1, Tmem182, Ndufb7, Det1, Zfp282, Nr2c1, Sds, Tex261, Arl8b, Tirap, 1700097N02Rik, Jam2, Mfhas1

Study: GSE11664
